# MGS82 Rat gastrocnemius denervation v untreated PMID 14715702

Organism: Rattus norvegicus
Source: Enrichr library SysMyo Muscle Gene Sets
Set type: genes differentially expressed in disease samples or models against controls
Resource: http://sys-myo.rhcloud.com/

Down-regulated or lower (25):
Acadl Itgb1bp2 Hadh Insr Usp15 Ece1 Hmga1 Pias2 Uba7 Fhip2a Ap1s1 Wbp4 Parvb Ccnh Gatad2a Dclre1c Ccdc116 Cdh5 Pde4a Pank1 Ankrd2 Zfp777 Fstl1 Nr4a1 Aqp4

Study: PMID:14715702
